Organism: Homo sapiens
Source: Enrichr library LINCS L1000 Chem Pert Consensus Sigs
Set type: genes differentially expressed after treatment with a drug or compound
Resource: https://maayanlab.cloud/sigcom-lincs/#/Download

Up-regulated or higher (245):
ACSL1 ABCD3 PCK1 SLC6A15 FCER1A PTGS2 AGT RNASE2 HMGCS1 SNX7 NUSAP1 PIGB PADI2 CD72 CYP4F3 PNMA2 PIP CPD KCNE4 SYBU UAP1 ELOVL4 P3H2 VEGFA CEP55
CDS2 SERPINB7 LRP2 MAPRE1 THY1 GPR88 ARHGAP22 KLK7 EHD1 PCSK6 VCAM1 SLC3A1 SPIB PLOD2 STC2 ENPP2 POU2AF1 DDAH1 GAP43 NEFM GLCE MMP9 CHI3L1 RUBCNL COL6A2
GINS1 APMAP HMGB1 FMO1 NFATC3 CD40 GLUL SLC2A5 DHCR7 CA12 SQLE PLK2 CNOT7 PUDP TOM1L1 STEAP3 FAM53B GNAQ TSPAN5 KHK BEX1 SNAP25 TEX10 DEFA4 MS4A3
ADIPOR2 BPI ARHGAP29 PANK2 AZU1 ATP10D GOT1 PEX11A TYMS TMEM38B SERPINI1 RELB EGLN3 DLC1 S100P DHCR24 LCE2B LIMA1 CA2 KLK5 CLCA1 LGALS4 MARCKS LGR4 PAX5
RTN1 SOX9 IDH2 FGL2 INHBA NUDT15 OXA1L SLC16A1 SMYD2 RNASE3 RIMS3 DGKD NDC80 POSTN TRHDE ARNT2 STC1 CTPS1 ATP2B2 HLA-DQB1 ALDH2 MCM5 IPO13 SLC25A15 GPD1L
TCN1 PXMP2 CD19 PCNA PBLD CTSV COL1A2 SLC35A2 MCM7 PRC1 TCTA AZGP1 CEACAM8 SLC26A3 DNM1L MICAL2 PTGER3 CHST2 ASAP2 PAK1 FOXG1 DCLK1 UGP2 ADD3 IKZF1
LRRC15 DLG1 FAR2 UCHL1 NSFL1C FCGBP GNB1 UGT2B28 PCLO FLG NRBF2 SNX5 IGFBP5 AURKAIP1 CKS2 CEMIP EREG CES2 MPO PCCB AURKB ANPEP CXCL9 IDH3B TUBB4B
MAGEA4 DNAJA3 SLC37A4 ANGPTL4 SERPINE2 CCDC86 RPN2 FCGR3B MGAM CSF2RB ARG1 AGTR1 SNRPB SPINK4 PAWR NF2 GATM GSTA1 HERPUD1 LTF FABP1 TCF4 PRG2 CP CALML5
CAB39 CKS1B GGH THBS2 SMAD1 ELANE TFRC SDC4 TUBB3 TMEM230 CXCL12 KLF7 CTSG ODC1 PPIF HAUS7 P2RY13 ADAMTS5 MCM2 BBOX1 PROCR MRPS16 CNN3 TIMM17B MAB21L1
CLC MAGED1 BASP1 GSAP ATP5MC1 TNFAIP6 LRRC59 HAL PRTN3 FADS2 MLC1 EIF5 UVRAG GPR37 MED27 AOPEP SLC38A1 TGFBI SLC39A14 CENPX

Down-regulated or lower (246):
A2M, ACP5, AGR2, AGRN, AHR, ALDH1A2, AMIGO2, AQP3, ARL6IP5, ARMCX3, ARMCX6, ATF3, ATP5F1E, ATP8B1, ATP9A, BCL2A1, BHLHE41, BMP4, BMP6, BST2, BTG1, CALR, CAMK2N1, CAND1, CAPG,
CASP10, CASP2, CASP8, CD2AP, CD48, CD52, CD55, CD9, CD99, CDH19, CDKN1C, CFD, CHRDL1, CLDN4, CNN1, COG7, COL4A5, COL4A6, COPS7A, COX7B, CRABP2, CRYBG1, CSGALNACT1, CTNNB1, CTSZ,
CYTIP, DAAM1, DCSTAMP, DES, DHRS2, DLK1, DSP, EDN3, EDNRA, EEF1A2, EFR3A, EIF1AY, EIF2S3, EIF5A, EMP1, EMP2, EPHA3, ERG, ESR1, FABP4, FGFR1, FLNA, FLRT2, FOLR1, FOXF1,
FOXF2, GADD45B, GALNT11, GALNT7, GIMAP4, GMPR, GNAS, GPC3, GPC4, GPX1, GREM1, GSTO1, GYPC, HERC5, HEY1, HMG20B, HNRNPL, HOPX, HOXB13, HPGD, HSD17B11, HSPA8, HTR2B, ID2, IDH1,
IFI6, IFIT1, IL1RN, IL7R, ITIH5, KCNN4, KDM5D, KIF5C, KLF10, KLK2, KLK3, KRT13, KRT17, KRT18, KRT8, LAMP3, LIMCH1, LMOD1, LPAR6, LPL, LPXN, LRRC37A3, LUM, LY6E, MAL,
MALL, MAMLD1, MAST4, MBP, MCOLN3, MDFIC, MFSD12, MGP, MIA, MITF, MLPH, MMP7, MREG, MSANTD2, MSX1, MX2, MYH11, NDNF, NMU, NPAS2, NPIPB3, NR2F1, NRCAM, NRIP3, NSA2,
NUDT9, OAS1, OAS2, PALLD, PARVB, PCP4, PDZRN3, PEG3, PERP, PHIP, PHLDA2, PITX1, PLAC8, PLEKHA5, PLIN3, PMP22, PODXL, PRAME, PRKCQ, PSMD10, PTCH1, R3HDM4, RAB11FIP1, RAB25, RAB8B,
RAMP1, RGS1, RHOBTB3, RHOF, RPL36, RPS27L, RPS4Y1, RPS6KA2, RSAD2, RSL1D1, S100A7, SCD5, SCNN1A, SCUBE2, SELL, SERINC5, SERPINB1, SERPINB6, SERPINB9, SFN, SFTPA2, SFTPC, SH3BGRL, SIGIRR, SIM2,
SLCO2A1, SPINK1, SPINK2, SPON1, SPON2, SPRR3, SRC, STXBP2, TACSTD2, TAF10, TALDO1, TBC1D8, TBX2, TCF21, TCIM, TFPI, TGFB1I1, TGFBR3, TGM2, TIMM9, TLE5, TMEM47, TMPRSS11E, TMPRSS2, TNC,
TNFSF4, TNNT1, TOX3, TPM2, TPM4, TRAPPC3, TRIM16, TRIM38, TSPAN13, UBE2E1, UPK3B, UQCRH, VAMP8, VDAC1, WDR6, WFDC1, ZFYVE16, ZNF185, ZNF264, ZNF652, ZNF706

Set: SZ-4TA2
